terconazole-4407
Homo sapiens, Harmonizome dataset CMAP Signatures of Differentially Expressed Genes for Small Molecules

Set type: small molecule perturbation
Association: gene-small molecule associations by differential expression of gene following small molecule perturbation
Measurement: gene expression by microarray

Increased expression (99):
A4GNT, ACTG2, ADAM22, ADAM5, ADH1A, ALPG, ANXA2P1, APOL5, ATP9B, BEGAIN, BLTP1, CALD1, CCR8, CD52, CEACAM3, CNTNAP2, CSN1S1, CYP4F12, DCN, DNAAF1, DNASE1, DPPA4, EDA, ELF5, EMP3,
FAM30A, FGF4, FGFR1, FGFR2, FUT9, GGT1, GPR37L1, GPRC5D, GPSM3, HOXA1, HYMAI, INHA, IRF4, IRF5, ISL1, KCND3, KEL, LDB3, LOC79999, LSS, LYL1, MAU2, MEF2D, MUC4, MVD,
MVK, MYCNOS, NCF4, NDOR1, NEFL, NOD2, NSUN7, NYNRIN, ODAM, OMG, OSBPL10, PBXIP1, PDC, PDIA2, PHF7, PLEKHG3, PLEKHS1, PPP1R37, PPP2R5B, PRB4, PSG1, PSG5, PYHIN1, RAB6B, RFX2,
RGS14, RNF17, SAMD9, SECTM1, SGK2, SH3GL3, SIM2, SLC2A1, SLC2A5, SPARC, SPRR1B, SSX3, STAB2, STAT2, SVEP1, TAOK2, TFEB, TK2, TMEM176B, UCHL1, WSCD1, ZBTB17, ZFP64, ZNF702P

Decreased expression (99):
RAB3IL1, YY2, ALKBH4, CLBA1, LMNB1, HTR1E, HIVEP3, TAF4B, IFIT1, ZNF286A, FGL1, CPNE7, TTBK2, CBL, RAB3A, ACBD4, ANKZF1, AFAP1, FBXL7, TPSG1, ACADS, SYNC, ETAA1, HPS6, SPINK1,
LMO2, TFAP4, CNGB3, TBL1Y, SAA4, SPRYD7, HOXC10, ZNF205, PCDHA6, TMEM120B, NUDT18, KLK5, CNNM1, RNF125, NDE1, ROBO3, CTSF, TSNAXIP1, C1orf54, TAS2R10, GMEB1, ZNF136, ZNF442, DEF6, EMSY,
CDK6, AP1S1, CFAP45, RORC, FBXW4P1, ZNF16, ERO1A, GK3, NKX3-2, BAHCC1, PCDHB3, IFITM1, CD3D, MACF1, DLK2, HIRA, IQSEC2, ETNK2, TM6SF1, SHARPIN, ZNF532, STIM1, RCBTB2, QSER1, CNTN1,
KREMEN2, KHDRBS3, NEUROD1, SMPD2, ACTL8, SCAI, PITPNM1, ALOX15, CEP97, NPFFR1, VGF, PHEX, BST2, AMT, LINC03124, RPL10L, EMID1, PER3, ONECUT2, LOC157562, LHX6, TMEM209, TBC1D2, TSGA10
